Organism: Homo sapiens
Source: Enrichr library LINCS L1000 Chem Pert
Set type: genes differentially expressed after treatment with a drug or compound
Resource: https://clue.io/

Up-regulated or higher (19):
- ADAP1 (ArfGAP with dual PH domains 1)
- ARHGAP35 (Rho GTPase activating protein 35)
- BABAM2 (BRISC and BRCA1 A complex member 2)
- BUB1 (BUB1 mitotic checkpoint serine/threonine kinase)
- CUL9 (cullin 9)
- INF2 (inverted formin 2)
- ING1 (inhibitor of growth family member 1)
- ITGB2 (integrin subunit beta 2)
- KCTD14 (potassium channel tetramerization domain containing 14)
- L1CAM (L1 cell adhesion molecule)
- LAMB4 (laminin subunit beta 4)
- LZTS1 (leucine zipper tumor suppressor 1)
- OPRM1 (opioid receptor mu 1)
- PIN1P1 (peptidylprolyl cis/trans isomerase, NIMA-interacting 1 pseudogene 1)
- PLEKHH3 (pleckstrin homology, MyTH4 and FERM domain containing H3)
- RREB1 (ras responsive element binding protein 1)
- SLC26A1 (solute carrier family 26 member 1)
- TCF12 (transcription factor 12)
- TMT1A (thiol methyltransferase 1A)

Down-regulated or lower (32):
SERPINE1, IGF2BP2, CASP2, CCDC33, NOS3, ETF1, COPS8, XK, BCR, ALDH7A1, DENR, SYNRG, COPZ1, CCL5, HLA-DRA, MELK, GNG5, ACTC1, C6orf62, CREBBP, MTCL1, RAI14, FMO5, FERMT2, BECN1,
BACE2, EHMT1, ACAA2, COASY, CCDC40, OXA1L, ADAM17

Set: CPD001 MCF7 6H-probucol-10.0
